Organism: Homo sapiens
Source: Harmonizome dataset LINCS L1000 CMAP Signatures of Differentially Expressed Genes for Small Molecules
Set type: small molecule perturbation
Association: gene-small molecule associations by differential expression of gene following small molecule perturbation
Measurement: gene expression by L1000 assay

Increased expression (69):
1060P11.3, ABCB6, ABCC3, ABHD4, AKR1B10, AKR1C1, AKR1C2, AKR1C3, AKT3, ALDH3A1, APH1A, AREG, ATP10B, CA12, CBR3, CES1, COL15A1, COTL1, CRNN, CTSZ, DKK1, EFEMP1, EMP3, FEZ1, FOSL1,
FTH1, G6PD, GCLC, GCLM, GLA, GPX2, GSTA4, HMOX1, HNRNPA0, HSPA1A, HSPA6, IGFBP6, IL6ST, JUN, KYNU, LPL, MAP1B, ME1, NPR3, NQO1, NQO2, PBX1, PGD, PI3, PIR,
PLAC8, PLPP3, PRNP, RAP1GAP, SERPINB1, SLC1A4, SLC39A4, SLC7A11, SNAI2, SRC, SRPX, TAF15, TKT, TRIM16, TSKU, TXN, TXNRD1, UCHL1, VCAN

Decreased expression (33):
AMIGO2, AQP3, C14orf132, CD59, CFH, GPNMB, HSPA8, IFITM1, IFITM3, ISG15, KRT23, MYBL1, NCALD, NR2F2, NRN1, PCSK1, PXDN, RGS13, RNASE1, SCGB1A1, SDC2, SELENOP, SELENOT, SEMA3C, SFTPB,
SFTPC, SLC34A2, SLC38A2, SST, TBX2, TFPI, TNFRSF21, VAMP8

Gene list: BRD-K01834163_-666_MCF7_6.0_h_10.0_um
